CPC007 A375 24H-ncgc00188535-01-10.0
Homo sapiens, Enrichr library LINCS L1000 Chem Pert

Set type: genes differentially expressed after treatment with a drug or compound
Resource: https://clue.io/

Up-regulated or higher (196):
ABCA6, ABCB6, ABCD3, ABCF2, ABI2, ABR, ACD, ADAMTS7, AFF1, AKR1B1, ALDH4A1, ANKRD26, ANXA11, AP2S1, AQP1, ARHGAP19, ARHGAP28, ARHGAP33, ARSD, ASMTL-AS1, ASPN, ATP6V0A1, ATXN2L, AURKA, B4GALNT1,
BCL7C, BCLAF1, BIRC5, BRD3OS, BTF3P11, C11orf71, C1orf116, CALU, CAPN10, CCDC30, CCDC59, CCND2, CD44, CDC14A, CDKN1C, CEP104, CEP72, CEP76, CHD8, COCH, COIL, COL2A1, COLQ, COPZ2, CPNE3,
CTBP2, DDX28, DDX31, DICER1, DMWD, DNAJC6, DNASE1L2, DNMT1, DOCK9, DTNA, DYSF, ELF5, ERG, ERO1A, ETS1, FOXC2, GAPDH, GDF3, GJB3, GPR22, GPR65, GPX3, GTF2E2, H2BC4, HAVCR1,
HEMK1, HNF4G, HOMER2, HSP90B1, HSPA1L, HSPH1, HUNK, HUS1, ID4, IDUA, IFNGR1, IFT81, IGFBP1, IGHM, IGLV6-57, IL16, INKA2, IPO7, ISG20, ISYNA1, ITGB1BP1, ITGB3, ITGB5, ITIH4, ITM2B,
ITPK1, ITPR1, JAG2, JPT2, KCND3, KCNQ2, KDM3A, KDM6A, KLF3-AS1, KLHL26, KLK13, KRT16, LAG3, LAP3, LDAH, LMX1B, LOX, LRP3, LRTM1, LSM14A, LSM5, MARS1, MEAK7, MELK, MFNG,
MPP3, MTCL1, NCKAP1, NPEPL1, NPR1, NPR2, NPTN, NPTX1, NPY, NREP, NRIP3, NRXN2, NUDT21, ODR4, OGFRL1, OPRM1, OR10J1, OR7A5, P4HA2, PAGR1, PATJ, PCNA, PGGT1B, PIH1D1, PNP,
PPFIBP2, PRAMEF11, PRCP, PRKD3, PROM1, PRPF18, PTGDR, PTPN21, PTPRF, RAB3GAP1, RAD50, REEP4, REG1CP, RELB, RETSAT, RGS9, RPA1, RREB1, SCYL3, SFRP1, SLC27A3, SMNDC1, SMYD3, SYTL2, SZRD1,
TADA3, TAF1A, TAOK1, TBC1D1, TCF12, TCP10L3, TFPI, TG, TM4SF1, TM9SF1, TMT1A, TRAM2, TSKU, UBQLN2, ULK2, VAMP4, WSB1, YME1L1, ZNF821, ZNF83, ZNRF4

Down-regulated or lower (131):
- AAGAB (alpha and gamma adaptin binding protein)
- ABCD1 (ATP binding cassette subfamily D member 1)
- ABCD4 (ATP binding cassette subfamily D member 4)
- ACSF2 (acyl-CoA synthetase family member 2)
- ACTB (actin beta)
- ADCY2 (adenylate cyclase 2)
- ADD3 (adducin 3)
- AGRN (agrin)
- AHNAK (AHNAK nucleoprotein)
- AKT3 (AKT serine/threonine kinase 3)
- ALDH6A1 (aldehyde dehydrogenase 6 family member A1)
- ALDOB (aldolase, fructose-bisphosphate B)
- APBB2 (amyloid beta precursor protein binding family B member 2)
- ARHGDIA (Rho GDP dissociation inhibitor alpha)
- ARID1A (AT-rich interaction domain 1A)
- ARPC4 (actin related protein 2/3 complex subunit 4)
- ARPP19 (cAMP regulated phosphoprotein 19)
- ASMT (acetylserotonin O-methyltransferase)
- ATF7IP (activating transcription factor 7 interacting protein)
- ATP11B (ATPase phospholipid transporting 11B (putative))
- ATXN7L1 (ataxin 7 like 1)
- B3GALT2 (beta-1,3-galactosyltransferase 2)
- BABAM2 (BRISC and BRCA1 A complex member 2)
- BCL7A (BAF chromatin remodeling complex subunit BCL7A)
- BEND5 (BEN domain containing 5)
- BHLHE40 (basic helix-loop-helix family member e40)
- BNC2 (basonuclin zinc finger protein 2)
- C2 (complement C2)
- C6orf47 (chromosome 6 open reading frame 47)
- CA5BP1 (carbonic anhydrase 5B pseudogene 1)
- CACNB1 (calcium voltage-gated channel auxiliary subunit beta 1)
- CACYBP (calcyclin binding protein)
- CALM1 (calmodulin 1)
- CALM3 (calmodulin 3)
- CASKIN2 (CASK interacting protein 2)
- CCL13 (C-C motif chemokine ligand 13)
- CD200 (CD200 molecule)
- CD320 (CD320 molecule)
- CD69 (CD69 molecule)
- CD84 (CD84 molecule)
- CDC34 (cell division cycle 34, ubiquitin conjugating enzyme)
- CDKN2A (cyclin dependent kinase inhibitor 2A)
- CEBPD (CCAAT enhancer binding protein delta)
- CEBPE (CCAAT enhancer binding protein epsilon)
- CENPC (centromere protein C)
- CEP97 (centrosomal protein 97)
- CHD3 (chromodomain helicase DNA binding protein 3)
- CHD9 (chromodomain helicase DNA binding protein 9)
- CHRNB1 (cholinergic receptor nicotinic beta 1 subunit)
- CIB2 (calcium and integrin binding family member 2)
- CLCN7 (Cl-/H+ antiporter 7)
- CLDN18 (claudin 18)
- CLIC4 (CLIC family member 4)
- CNTFR (ciliary neurotrophic factor receptor)
- COL1A1 (collagen type I alpha 1 chain)
- COMT (catechol-O-methyltransferase)
- CPNE6 (copine 6)
- CPS1 (carbamoyl-phosphate synthase 1)
- CPS1-IT1 (CPS1 intronic transcript 1)
- CRB1 (crumbs cell polarity complex component 1)
- CSNK2A1 (casein kinase 2 alpha 1)
- CSPG4 (chondroitin sulfate proteoglycan 4)
- CTDSPL (CTD small phosphatase like)
- CTNND1 (catenin delta 1)
- CYB5R4 (cytochrome b5 reductase 4)
- CYP1A1 (cytochrome P450 family 1 subfamily A member 1)
- DAG1 (dystroglycan 1)
- DCAF7 (DDB1 and CUL4 associated factor 7)
- DCK (deoxycytidine kinase)
- DDX43 (DEAD-box helicase 43)
- DENR (density regulated re-initiation and release factor)
- DHRS2 (dehydrogenase/reductase 2)
- DLD (dihydrolipoamide dehydrogenase)
- DLK2 (delta like non-canonical Notch ligand 2)
- DNAH3 (dynein axonemal heavy chain 3)
- DNAJB5 (DnaJ heat shock protein family (Hsp40) member B5)
- DUSP22 (dual specificity phosphatase 22)
- EBP (EBP cholestenol delta-isomerase)
- EML3 (EMAP like 3)
- ERLIN1 (ER lipid raft associated 1)
- ERMP1 (endoplasmic reticulum metallopeptidase 1)
- ETS2 (ETS proto-oncogene 2, transcription factor)
- ETV6 (ETS variant transcription factor 6)
- EVA1B (eva-1 homolog B)
- EXOC2 (exocyst complex component 2)
- FAM114A2 (family with sequence similarity 114 member A2)
- FLNA (filamin A)
- FLT1 (fms related receptor tyrosine kinase 1)
- FOS (Fos proto-oncogene, AP-1 transcription factor subunit)
- FXR1 (FMR1 autosomal homolog 1)
- FYN (FYN proto-oncogene, Src family tyrosine kinase)
- GAA (alpha glucosidase)
- GATA3 (GATA binding protein 3)
- GATD3 (glutamine amidotransferase class 1 domain containing 3)
- GFOD1 (Gfo/Idh/MocA-like oxidoreductase domain containing 1)
- GHR (growth hormone receptor)
- GNAT1 (G protein subunit alpha transducin 1)
- GPATCH8 (G-patch domain containing 8)
- GPER1 (G protein-coupled estrogen receptor 1)
- GPR18 (G protein-coupled receptor 18)
- GRB10 (growth factor receptor bound protein 10)
- H3C12 (H3 clustered histone 12)
- HADHB (hydroxyacyl-CoA dehydrogenase trifunctional multienzyme complex subunit beta)
- HDGFL3 (HDGF like 3)
- HDLBP (high density lipoprotein binding protein)
- HK2 (hexokinase 2)
- HOXB6 (homeobox B6)
- HSD17B12 (hydroxysteroid 17-beta dehydrogenase 12)
- INF2 (inverted formin 2)
- ING1 (inhibitor of growth family member 1)
- JUN (Jun proto-oncogene, AP-1 transcription factor subunit)
- KANSL1L (KAT8 regulatory NSL complex subunit 1 like)
- KDSR (3-ketodihydrosphingosine reductase)
- LBR (lamin B receptor)
- MAN2B1 (mannosidase alpha class 2B member 1)
- MISP (mitotic spindle positioning)
- NIBAN1 (niban apoptosis regulator 1)
- PIK3R4 (phosphoinositide-3-kinase regulatory subunit 4)
- PLPP1 (phospholipid phosphatase 1)
- PLS1 (plastin 1)
- PMP22 (peripheral myelin protein 22)
- PPIG (peptidylprolyl isomerase G)
- PSMG1 (proteasome assembly chaperone 1)
- RAB21 (RAB21, member RAS oncogene family)
- SHC1 (SHC adaptor protein 1)
- STK10 (serine/threonine kinase 10)
- TBP (TATA-box binding protein)
- TMCO1 (transmembrane and coiled-coil domains 1)
- TNFRSF4 (TNF receptor superfamily member 4)
- TRIM2 (tripartite motif containing 2)
- ZNF451 (zinc finger protein 451)
